6hr 2,4-dinitrophenol
Rattus norvegicus, Enrichr library TG GATES 2020

Set type: genes differentially expressed in rat or human cells and tissues after a compound
Resource: https://toxico.nibiohn.go.jp/english/

Genes (218):
Slco1a4 Slc29a1 Zfp612 Cpt1a Psmb8 Hes6 Spa17 Dhcr7 Fam151b Irak1bp1 Afp Acer2 Edem1 Marveld1 C1h19orf33 Ube2g2 Ppp1r3b Afmid Bdh2 Gclm Pfkfb1 Nampt Epha2 Thoc5 Mab21l3
Fmo2 Dao Srxn1 Cklf Mpeg1 Slc13a4 Poteml2 Cpne8 Odf2l Prkar2a Xiap Ndufaf4 RT1-CE1 Arrdc3 Acly Fgl2 Slc17a3 Gjb2 Gpr146 Chmp4c Slc22a5 Acat2 Slc41a3 Hdhd3 Rnf8
Hspa1a Eif4ebp3 Uspl1 Fpgs Slc2a5 Slc25a15 Pdp2 RGD1559600 Igfbp2 Tpst1 Hacl1 Kif21a Hint3 RT1-CE16 Cnn3 Cxcl10 Pkp4 Atp2c1 Lgr4 Slco2a1 Lepr Rell1 Ubac1 Cgn Anapc1
Mfsd2a C1h11orf24 Nbn LOC100912622 Veph1 Tmt1b Slc1a4 Smim19 Slpi Il6st Foxa3 Asl Wfdc21 Adh4 Phgdh Ablim3 Arhgap42 Stac3 Lap3 Saysd1 Tubb2a Zfp568 Taf13 Fdft1 Hamp
Fam149a Slc38a3 Lgals9 Elapor1 Gsta3 Aldoa Por Zmat1 Usp9x Akr7a3 Tnfaip8l1 Scly Ms4a6a Gucd1 Me1 Wsb1 Rab30 Nnmt Btbd1 Glyat Slc49a4 Akr1d1 Lias Prps2 Ptpn3
Nudt18 Elovl2 Sh3bgrl Adora2a Hyi Shank2 Sik2 Trim24 Ifit2 Nap1l3 Lsm10 Atp1b1 Fgf1 Stat3 Fxyd2 Mgp Extl1 Krt10 Sds Ifi27l2a Tat Psat1 Mrnip Gucy1b2 Deptor
Ifitm3 Nudt6 Ugt2b34 Ttc8 Nat8 Otub2 Wfdc3 Ppp1r14a Tbl1x Nudt4 Cimap1b Arsb Fbxo46 Pde4dip Ribc1 Eif1a Abhd3 Irak3 LOC102553824 Ccdc17 Taf11l1 Aqp8 Olr59 Chlsn Gtpbp4
Tom1l2 Pptc7 Esrrg Pla2g12a Pex7 LOC102550824 Akr1c3 Nfe2 Lims2 Pm20d2 Lama3 Ppm1k C8h11orf71 Ncald Slc25a25 Afg2a Cryl1 Psph Fga Bmf Myo1b Aspg Abcb9 Hmox1 Got1
Mlc1 Fam120c Inhba Slc38a2 Id2 Pklr Fasn C2h4orf46 Fmo3 Rcan2 Pex39 Bnip3 Nat8f4 Itpr1 Ctsl Wfdc2 Gpcpd1 Retreg1
